BRD-K78167523_-666_MCF7_6.0_h_10.0_um
Homo sapiens, Harmonizome dataset LINCS L1000 CMAP Signatures of Differentially Expressed Genes for Small Molecules

Set type: small molecule perturbation
Association: gene-small molecule associations by differential expression of gene following small molecule perturbation
Measurement: gene expression by L1000 assay

Increased expression (32):
1060P11.3, ACTC1, ATP11B, CHST2, CLTB, DMD, ENO2, F3, FBLN1, IFI16, IFI6, KDM5D, KLK10, KLK11, LYN, MBP, MTCL1, NES, NR1H2, NRIP1, P3H2, PKP1, PLAT, PRNP, PTN,
RCAN1, RXRA, SCD5, SCGB1D2, SPON2, TMEM158, TXNIP

Decreased expression (49):
- PTPRO (protein tyrosine phosphatase receptor type O)
- ATP8B1 (ATPase phospholipid transporting 8B1)
- SULT1A1 (sulfotransferase family 1A member 1)
- ID1 (inhibitor of DNA binding 1)
- NFIB (nuclear factor I B)
- MT1X (metallothionein 1X)
- GMDS (GDP-mannose 4,6-dehydratase)
- HSPH1 (heat shock protein family H (Hsp110) member 1)
- FGF13 (fibroblast growth factor 13)
- ADGRG2 (adhesion G protein-coupled receptor G2)
- FAR2 (fatty acyl-CoA reductase 2)
- EIF5A (eukaryotic translation initiation factor 5A)
- RPS11 (ribosomal protein S11)
- LRRFIP1 (LRR binding FLII interacting protein 1)
- SLC37A4 (solute carrier family 37 member 4)
- ATIC (5-aminoimidazole-4-carboxamide ribonucleotide formyltransferase/IMP cyclohydrolase)
- MT1F (metallothionein 1F)
- MT1G (metallothionein 1G)
- TXNDC9 (thioredoxin domain containing 9)
- PROM1 (prominin 1)
- STARD7 (StAR related lipid transfer domain containing 7)
- EIF5B (eukaryotic translation initiation factor 5B)
- HOXC6 (homeobox C6)
- TRIM33 (tripartite motif containing 33)
- NPTX2 (neuronal pentraxin 2)
- LMO2 (LIM domain only 2)
- HSPA1A (heat shock protein family A (Hsp70) member 1A)
- RPL27A (ribosomal protein L27a)
- RPL38 (ribosomal protein L38)
- STOM (stomatin)
- LAMP5 (lysosome associated membrane protein 5)
- PDCD4 (programmed cell death 4)
- MT1M (metallothionein 1M)
- CBR3 (carbonyl reductase 3)
- CRK (CRK proto-oncogene, adaptor protein)
- MPO (myeloperoxidase)
- LYZ (lysozyme)
- MT1H (metallothionein 1H)
- CYTL1 (cytokine like 1)
- CXCL8 (C-X-C motif chemokine ligand 8)
- ESR1 (estrogen receptor 1)
- TSPYL5 (TSPY like 5)
- ATM (ATM serine/threonine kinase)
- HSPD1 (heat shock protein family D (Hsp60) member 1)
- IL13RA2 (interleukin 13 receptor subunit alpha 2)
- MYO1C (myosin IC)
- ALDOA (aldolase, fructose-bisphosphate A)
- MT1HL1 (metallothionein 1H like 1)
- CD93 (CD93 molecule)
